Gene set: BRD-K83684822
Species: Homo sapiens
Database: Harmonizome dataset LINCS L1000 CMAP Chemical Perturbation Consensus Signatures
Set type: small molecule perturbation
Association: gene-small molecule associations by differential expression of gene following small molecule perturbation
Measurement: gene expression by L1000 assay

Increased expression (383):
NKX2-1, ICAM4, TIMM22, FEZ1, TSPO2, ARHGEF26, GYPE, UCP1, FAM30A, SAA3P, TMCO1, XCR1, TBX4, PSME4, ANGPT1, GPR135, TESPA1, FOXK2, UPK2, CYP2A13, TAL1, DDO, ARHGAP22, DUS1L, MGAT5,
GYPA, PPP1R2C, NIN, PLA2G1B, KPNA1, AHSP, HBQ1, SHCBP1, MOS, HMBS, GFI1B, ZBTB33, FSCN2, MAP4K5, GIPC1, TSSK1B, PCDHGC3, SFTPB, LFNG, CC2D2B, SCN7A, TNFRSF25, FNDC8, GPR50, HOPX,
IFI44, SFTPD, RFXAP, DRAP1, REEP5, ZNF576, CSPG4, DGKE, LIM2, ACTR5, MYH4, FN3K, SMTN, ADAM3A, CTRL, ZNF710, LAMP3, MATN3, ZNF211, EMC6, FOXD3, FOXC2, REXO2, KLF1, EXOSC1,
DENND1B, CLPB, FGF5, CPA1, HTR6, PEX13, SORL1, ANGPT4, SCGB1A1, H2BC11, DDX1, GPR25, TEX261, PDE1B, HAUS6, ADGRG1, EPB42, OTOR, OR2F2, AKAP4, GIPR, NPLOC4, SHH, ST14, NARS1,
COL8A1, CD46, EMILIN1, QPRT, CELA2A, OMP, EMP2, HIC1, CHD1L, PGC, NCOA4, IL4, CCDC70, AQP4, NLRP3, NAA50, MROH7, PLEKHA4, CELA2B, ZDHHC18, CCL25, CRACDL, CT62, HAS2, RIGI,
CALML3, TEX13A, AVP, SLC18A3, HIGD1B, INS, GRAP, S1PR2, TACR1, COG2, MLLT3, SMURF2, PYCR1, YIF1B, EXOC6B, PCYT1A, NLGN3, PSME2, CNOT2, B3GAT3, PAFAH1B2, ETV2, ESM1, CADM4, SFTPA2,
NUFIP1, TNFRSF12A, PTCD3, ABCB9, RMDN3, DNAAF8, KEL, PAPOLB, MROH9, DLAT, PPP1R37, MAST4, CTRB2, KCNS3, TNPO1, CASS4, FFAR3, SLC14A1, RHAG, CDX4, NKX3-2, LPIN1, MTSS2, HTR3B, TP73,
IFT57, ATAD5, NTN1, INPP5A, CRYAA, MAPK4, POU3F4, HCRTR1, PLEKHH3, NPEPL1, PDX1, DVL3, LRRC14, RAB25, CINP, NINJ2, CTAGE11P, ANTXR1, TUBG1, CDH1, STK17A, RUNX2, MPZL2, CADM1, AQP3,
ADA, METTL22, TEF, ALAS2, VAMP5, FAM110D, ZNF460, PKN2, MRPL41, ADIPOR1, LBX1, LDHA, SSTR5, DDI2, TSKS, GSC2, HTRA2, CABP2, PRMT8, FLAD1, RRP15, ASCC2, GNRH1, GRIK4, FOXL1,
DCAF13, CCT4, FGF18, MN1, MTMR10, ZNF37BP, GPR162, PPCDC, PCDHA6, ZNHIT2, GRHL2, STAP2, VWA1, ETV3, IRGC, RS1, RAB21, H3-3B, SC5D, HMGA2, UPK3A, CHRNE, PNLIPRP1, KCNQ4, DTX3,
SYCP2, ZC3HAV1, ADAM9, PELO, SEC14L4, VIL1, HEXB, PCDHGA3, ROCK2, KSR1, TRIM46, RSPH14, H1-5, DHCR7, PF4V1, E2F6, CDKL1, ZNF362, CHRNA5, TFDP2, HAPLN2, ACOXL, ADGB, VGLL1, TAS2R9,
SOX21, TFAM, CTSZ, MANF, STEAP1B, CEP290, SH2B1, FKBP14, ARID4B, RPIA, SOX1, GPR31, COL4A2, GAS6, CCDC15, EXTL1, PTGS2, TMEM147, SIX5, NTN3, TIMM50, MRPL58, TRIM8, CELA3B, PHLDB1,
PRDM9, H2AC18, PECR, MAGEC3, CRYBA1, PIWIL1, C11orf21, PGK2, CCT2, GYPC, BMP7, RHD, COL16A1, SLITRK3, ANXA9, SLC35F5, CEACAM3, CCAR2, VEGFB, CXCR1, HBD, MTERF3, CAPN11, AANAT, MRPL35,
SAE1, GLS, MLNR, H1-3, FKRP, LXN, GRK1, B4GALT3, SLC38A12, CDH7, MARK2, ACSF2, KCNC2, CTDSP2, WSCD1, FN3KRP, MTNAP1, CHAT, OTUD7B, MUC1, CATSPERG, EPAS1, TUBG2, H3-4, ARHGAP35,
RAD17, SEC14L3, RAD21L1, S100A3, ACSL6, CEP70, SCNN1D, PCYT2, SLC39A4, NCOA2, TCF15, YES1, KIF3A, GALR2, CMAHP, CRYGD, GRIA4, PFKM, BMP8B, TOPORS, PYGO1, YTHDC2, PDE11A, PPP1CB, RBCK1,
NPBWR2, ZMYM1, EI24, HARS1, KCNK2, H4C7, SEMA3D, OGFOD2

Decreased expression (236):
TPK1, NCKAP1L, CD68, SCN3B, SV2B, CD37, PCLO, LGALS9, SLCO4A1, TMEM50A, SNAP91, EFHD1, SEPHS1, NOL4, ITGAM, ATP5MC2, EIF3F, MAEA, IL2RG, SLC75A1, CHGA, PTPN18, FAM32A, APOD, DCLK1,
NCF2, OLFM1, TBC1D5, SLC30A3, RPL14, LYVE1, NOP53, PHF21A, ZNF189, SH3GL2, TRMT2B, MAGI1, KMO, CIAO3, QRSL1, STMN2, MXRA5, PDCD4, KLF2, GDI2, SLC2A6, SHTN1, PRKCB, ERC2, MIR124-1HG,
GMIP, HNRNPD, INA, DOP1B, CRMP1, KLHL2, SYN1, OARD1, MARCHF1, MAGEL2, GOLM1, MAFB, WDFY3, SYT1, CFD, RIMS3, NPY5R, GPBP1L1, RFPL1S, PPP1CA, CHRDL1, ANXA10, UGT8, MUC5B, MYT1L,
BEX1, TMEM176B, RNF39, MS4A6A, TCL1A, HK3, HCK, AGAP1, PXMP2, LYST, PDE2A, C14orf132, HLA-DRB1, GPSM3, CD209, RASL10A, EIF3H, STARD13, FLVCR2, FGR, CHIC2, MNT, POLA1, RACK1, CREBL2,
PAK3, SMS, TNFRSF9, FAT4, TUBB2A, TMEM176A, POU4F1, CYFIP1, DLGAP2, PTPRO, LILRB4, PSEN1, EIF4B, NPIPB3, LUC7L2, CYP19A1, CD180, SERPINB9, KARS1, BABAM2, BASP1, PRSS21, CADPS2, ETNPPL, STX18,
DDT, MAPT, EZR, RTL8C, PIM1, MAZ, SURF1, NKAIN1, OPN3, CNOT4, TTN, MC4R, ELANE, RAB6B, ELAVL4, ARL14, ELSPBP1, PNMA2, CYP26B1, CD4, SLC12A3, DCX, ANO1, SAFB, PTCH1,
CLCN5, TMEM11, MAF, AMPH, KBTBD11, TNFAIP8, HBP1, UGCG, TCAF1, SLC17A7, CD70, CDK14, KYNU, SCGB1D2, TCF25, CHST4, RIMBP2, DPH5, LSP1, PNRC1, DMXL2, FCER1G, SLC30A9, HLA-DRA, MCM3,
SDC3, TRIM16, TCN1, MYRF, PALM, PTPRH, DAB2, PPID, ARHGEF18, TBXT, PGLS, N4BP3, SLCO2B1, BRINP1, AGPAT4, EPB41L2, RBL2, GAS1, TLE5, TDRD12, PREP, RPS26, ECM2, PCK1, KIF21B,
EIF3I, CACNG3, SPI1, AZU1, CLEC11A, CXCL14, GLUD1, JUNB, CCL22, C1QA, IL7, CCDC30, CYSLTR2, RNF130, MT1F, CDK5R1, MYO16, CYP2C18, C1S, GNAO1, SNHG32, ACD, NSG2, OCA2, COL1A1,
EZH2, PUF60, BRD3, ACTR3B, TAAR2, RNPEP, INSM1, GATAD1, WFDC8, DYNC1I1, POPDC3
